Organism: Homo sapiens
Source: Harmonizome dataset NIBR DRUG-seq U2OS MoA Box Gene Expression Profiles
Set type: drug perturbation
Association: gene-drug perturbation associations by differential expression of gene following drug perturbation
Measurement: gene expression by RNA-seq

Increased expression (21):
- RPL18A (ribosomal protein L18a)
- GAPDH (glyceraldehyde-3-phosphate dehydrogenase)
- RPL37A (ribosomal protein L37a)
- NDUFA11 (NADH:ubiquinone oxidoreductase subunit A11)
- RPL18 (ribosomal protein L18)
- FAU (FAU ubiquitin like and ribosomal protein S30 fusion)
- UBC (ubiquitin C)
- SNRPD2 (small nuclear ribonucleoprotein D2 polypeptide)
- PLK5 (polo like kinase 5 (inactive))
- ROMO1 (reactive oxygen species modulator 1)
- COX4I1 (cytochrome c oxidase subunit 4I1)
- RHOG (ras homolog family member G)
- POLR2L (RNA polymerase II, I and III subunit L)
- ADSL (adenylosuccinate lyase)
- RPS15 (ribosomal protein S15)
- RPS24 (ribosomal protein S24)
- RPS7 (ribosomal protein S7)
- PKIG (cAMP-dependent protein kinase inhibitor gamma)
- MRPL40 (mitochondrial ribosomal protein L40)
- NDUFB10 (NADH:ubiquinone oxidoreductase subunit B10)
- COX8A (cytochrome c oxidase subunit 8A)

Decreased expression (37):
- HEBP1 (heme binding protein 1)
- ACTG1 (actin gamma 1)
- MFAP1 (microfibril associated protein 1)
- NIN (ninein)
- PDIA4 (protein disulfide isomerase family A member 4)
- JRK (Jrk helix-turn-helix protein)
- RAI14 (retinoic acid induced 14)
- TESK1 (testis associated actin remodelling kinase 1)
- ANAPC7 (anaphase promoting complex subunit 7)
- DHRS2 (dehydrogenase/reductase 2)
- RAB31 (RAB31, member RAS oncogene family)
- NDN (necdin, MAGE family member)
- TMX2 (thioredoxin related transmembrane protein 2)
- RBM12 (RNA binding motif protein 12)
- XRCC1 (X-ray repair cross complementing 1)
- SFTPA2 (surfactant protein A2)
- ZNF395 (zinc finger protein 395)
- HBP1 (HMG-box transcription factor 1)
- TADA3 (transcriptional adaptor 3)
- SNAP23 (synaptosome associated protein 23)
- MSL3 (MSL complex subunit 3)
- VPS72 (vacuolar protein sorting 72 homolog)
- USF2 (upstream transcription factor 2, c-fos interacting)
- NACC2 (NACC family member 2)
- PHGDH (phosphoglycerate dehydrogenase)
- KTN1 (kinectin 1)
- INO80E (INO80 complex subunit E)
- USP9X (ubiquitin specific peptidase 9 X-linked)
- NFKBIA (NFKB inhibitor alpha)
- POTEF (POTE ankyrin domain family member F)
- RHEB (Ras homolog, mTORC1 binding)
- ZNF580 (zinc finger protein 580)
- HDAC2 (histone deacetylase 2)
- PYGB (glycogen phosphorylase B)
- FTSJ3 (FtsJ RNA 2'-O-methyltransferase 3)
- CLTC (clathrin heavy chain)
- DESI2 (desumoylating isopeptidase 2)

Set: BB-28-CT35_0.01uM
Dose=0.01uM, (1R)-9-[(3R,4R)-1,3-dimethylpiperidin-4-yl]-8-(2-fluoro-4-methoxyphenyl)-1-methyl-3,5-dihydro-1H-[1,2,4]triazino[3,4-c][1,4]benzoxazin-2-one, PKC theta inhibitor targeting PRKCQ (Novartis, 90220857)
Link: https://pubchem.ncbi.nlm.nih.gov/compound/90220857
